Organism: Mus musculus
Source: KnockTF
Method: differential expression after knockdown or knockout of a transcription factor or cofactor; direction is not given

Most changed genes, in the source's order (500):
Ifi202b, Dcpp3, Dcpp2, Dcpp1, Itln1, Mcpt1, Pip, Mcpt2, Smr3a, Tspan8, Ccl21a, Lipm, Csn1s1, Glycam1, Grin2d, Wfdc12, Krt20, Amtn, Dlx1, Nudt11, Nrn1, Aldh1a7, Barx2, Mogat1, Kap,
Saa2, Krt15, Mmp21, Slc4a1, Pcdhb4, Atp6v1c2, Myct1, Bpifb5, Cyp24a1, Skor1, Phox2b, Tbx18, Hc, Il21, Sowaha, Mdh1b, Npy, Or11g24, Efhb, Mospd4, Ucma, Wdr86, Slc13a5, Pgm5, Isl2,
Bcl2l15, Cyp2f2, 4930419G24Rik, Gp1bb, 4930444P10Rik, 4931431C16Rik, Or51af1, Bard1, Cnksr2, Fam20a, Slc16a8, Ghrh, Gdap1, Synpo2l, Wap, Csn2, BC006965, Tnfrsf19, Mup6, 4930583K01Rik, 4930465K10Rik, Tmem59l, Cpb2, Zfp827, 9530026P05Rik,
Rbfox1, Sele, Aqp8, Klra10, Sfrp4, Esam, Ms4a1, Reg2, Hoxa5, Bdh1, Or1e17, Shroom1, Loxl3, Tiam2, Ndrg2, Lrrc4, Or4f56, Slc5a4a, Pdgfra, Defb42, Dlx5, Camkv, Tshz3, Ctla4, Cobl,
Megf10, Has2, Gpr37l1, Col10a1, Clcn2, Otog, Gpihbp1, Or5m3, Prol1, Klra6, Smr2, Fgf9, Ldoc1, Pcdhb18, Zfp389, Cpne7, 2610028E06Rik, Tie1, Gstt4, Dcaf6, Tff1, Dpyd, St8sia1, Zfp536, Cldn5,
D730050B12Rik, Rims3, Gzmf, 4930539C22Rik, Pla2g1b, Prl3d2, Klra8, Or5t16, Klra19, Saa1, Cacng3, Sowahb, Ppp1r36, Tnfsf4, Grhl1, E230016M11Rik, Tmco5b, H2-Eb2, Cxcr5, Cyp3a41a, Or10j3, Smoc1, Dapk3, Scgb1c1, Klra5,
Sox2, Cntnap3, Kcne3, Bcl6b, Foxq1, Clic5, Trim54, Klra9, Ptx3, 4933427E11Rik, Zfp217, Gzma, Rhox5, Gabra2, F11, Hyal6, Cdh5, Bex4, 6430550D23Rik, 1110020A21Rik, Osbp2, Klhl12, Ptpn13, Camsap3, Zfp36l2,
Reg1, Hsd17b1, Coro6, Ccdc149, Necab3, Hnf1b, Camk2n2, C3, Oxt, Wbscr25, Zfp69, Jam2, Pcdhb12, Klrg1, Pls1, Dscam, Spag16, Ifi27l2b, Tbx21, Vmn1r66, Dxz4, Lgals4, Cylc1, Mip, Glipr1l1,
Rnaset2a, Ccl20, Serpini1, Hepacam2, Ms4a3, Angpt2, Rgs20, Esm1, Acacb, Prok2, 9130227L01Rik, Edn2, Ube2u, Egfl7, Kazn, Mirg, Serpina4-ps1, 4933421I07Rik, Tcp11, Gpr149, Brdt, Fign, Cdo1, Nat8l, Tll2,
Cpxm2, Apon, Aldh1a1, 1700017G19Rik, Nek3, Ldhc, Tspyl5, Bex1, Klra23, Or4c101, Hsd17b2, Rnft2, Tmprss12, Dapl1, Megf11, Grem1, Apbb2, Esrrg, Prrg4, Gprc5b, Nipal1, Or2a57, Igfl3, 9130008F23Rik, Adam7,
Klra22, Prl2c5, Cetn1, Ifna5, Itih5, Spink5, Hhipl2, Twist2, Dio2, Slco3a1, Klhl3, Ces1b, Dppa5a, Zscan2, Plat, Oaz3, Pglyrp2, Ptgis, Oscp1, Gpld1, Rab33a, Hebp2, E230025N22Rik, Lnx1, Lpar4,
Muc15, Ambp, Prss57, Zfp239, Or2y1e, Hoxd4, Cap2, Rapgef3, Slco6c1, Baalc, Or5g23, Hmga2-ps1, 1700092C02Rik, Nkx6-3, Nyx, Proca1, Dnajc11, Tmem178, Orm1, Ifi44, Raph1, Abcc9, Or4n4b, Or8b46, Capza3,
Igfn1, Klk1, Slc5a8, Hpgd, Dmrta2, Robo4, Dclk1, Egflam, Stc1, Zpld1, Cryba2, Larp6, Ehf, Dao, Myocd, Zfp383, Foxg1, Mmrn1, Ppp1r3c, Cnr1, Ttc39d, Grm1, Svopl, Gimap1, Krt5,
Pmel, Zfp119a, Or1e29, Dhrs7, Vmn1r18, Or4a80, Cd96, Plvap, 1700025K24Rik, Klra7, Ccdc110, Pgam2, Foxe3, Mcpt8, Tnfrsf11b, Krtdap, Dcbld1, Or56a5, Odam, Unc13a, Klf17, Fcgbp, Fsbp, Prp2, Clec2i,
Magee1, Enthd1, Ltbr, Klhl11, Slc16a4, Ascl2, Apoc1, Trpc6, Oog1, Chst10, Aox3, Cxcl11, Slco4c1, Pld6, Cbr1, Tmc3, Ddx25, Casz1, Efnb3, Zfp612, Lrfn5, Nat8, Osr2, 4930448K20Rik, Plxna3,
Pdk4, Pfkfb1, Or10ag58, Lcn12, Eid3, C1ql2, Ak7, Lrig1, Atp8b5, Trnp1, Or8k33, Ighmbp2, Kcnab3, Epyc, Hspg2, Nrbp2, Insl6, Tpbpb, Airn, Hook1, Lhfpl1, Elk1, Il11, Cd8b1, Elavl4,
Or7e165, F2rl2, Hsbp1l1, Gpm6a, Slc47a1, Rhox4e, Klra12, Kif26b, Or13c7d, Tnfrsf18, Cntfr, Col4a2, Mir9-2hg, Mtfp1, Rarres2, Setdb2, Kcng2, Prr16, Ttc32, A430035B10Rik, Or6c66b, Cldn1, Dlk1, Fcrl6, Mrgprb1,
Ift81, Slitrk3, Vax2, Prrx1, Slc22a30, Armcx4, Alpk3, Fgf20, Gpr87, Ugt2b5, Clec2g, Cdh13, Tram1l1, Morn1, Klra15, Kcnc4, Sit1, Reg3g, Npcd, Fhl1, Or12e13, Tmem98, Card10, Celf3, Igfbp3,
2010308F09Rik, Or5ac24, Cacng5, Hsd3b6, Spire2, Prl8a6, Notch4, Lgals6, Icos, Arsj, Brap, Ccdc62, Onecut1, Xdh, Pclo, Grtp1, Slc1a2, Saa3, Gm4262, Mcf2, 4930520O04Rik, B330016D10Rik, Ccdc63, Or4s2b, Serpinb11,
Cox8b, Igdcc4, Clec1b, Fndc7, Nrxn1, Gbp6, Rassf10, Fxyd3, 1810007D17Rik, Tnfrsf25, Ugt2b38, Klk1b4, Nrgn, Csmd3, Slc22a21, Adipoq, Cfd, Gipr, Ovol2, Col12a1, Dvl3, Gipc3, Unc13c, Sh2d5, Htr1d

Perturbed factor: Atf3 (DataSet_11_006)
